CPC018 MCF7 24H-nnc 26-9100-10.0
Homo sapiens, Enrichr library LINCS L1000 Chem Pert

Set type: genes differentially expressed after treatment with a drug or compound
Resource: https://clue.io/

Up-regulated or higher (40):
ABCA5, ADH5, ALG8, AMACR, ARHGAP28, ASRGL1, ATRAID, BATF, BCL7B, BHLHE40, C2CD5, CACYBP, CBFA2T2, CCL18, CEP104, CEP76, CHAC1, CYLD, DSG2, EP400, GAPDH, GNRHR, GPRASP3, GYS1, GZMH,
H2BC8, ITGB2, L1CAM, LSM14A, MARS1, NAXD, PDK3, PRY, RELB, STX1A, TALDO1, ZSCAN5A, ZSWIM1, ZWILCH, ZWINT

Down-regulated or lower (15):
- ARL4D (ARF like GTPase 4D)
- ATP5MJ (ATP synthase membrane subunit j)
- BDH2 (3-hydroxybutyrate dehydrogenase 2)
- BEX4 (brain expressed X-linked 4)
- C11orf71 (chromosome 11 open reading frame 71)
- CACNA1I (calcium voltage-gated channel subunit alpha1 I)
- CDK10 (cyclin dependent kinase 10)
- CDK19 (cyclin dependent kinase 19)
- CLN3 (CLN3 lysosomal/endosomal transmembrane protein, battenin)
- DDX28 (DEAD-box helicase 28)
- DNPH1 (2'-deoxynucleoside 5'-phosphate N-hydrolase 1)
- ECEL1 (endothelin converting enzyme like 1)
- GATA3 (GATA binding protein 3)
- MTCL1 (microtubule crosslinking factor 1)
- NRIP3 (nuclear receptor interacting protein 3)
